Hmg20a (DataSet_11_300)
Mus musculus, KnockTF

Method: differential expression after knockdown or knockout of a transcription factor or cofactor; direction is not given

Most changed genes, in the source's order (500):
Tspan1, Tmprss6, Npy6r, Card14, Klrb1a, Cga, D630023F18Rik, Ankef1, Htr1d, Zfp786, Htr2c, Hs3st5, Naip6, Marco, D430041D05Rik, Tmem74b, Spmip2, Ttr, 6430550D23Rik, Matn1, Slc47a1, Synpr, Rbp3, Nppb, Snora70,
Irf6, Adra2b, Cnpy1, Ugt2b5, Sowahb, Prrt4, Itgad, Tex11, Clvs2, Myh8, Cldn7, Chga, Asic3, Kcnu1, Mamdc4, Slitrk3, CK137956, Sspo, Nlrp10, Mmp27, Shbg, Vsnl1, Esr2, Il17rb, A530064D06Rik,
Nts, Ctse, Lce1g, Dlx5, Aloxe3, Adtrp, Sele, Scn9a, Slc28a2, Bcas1, Slc7a14, Gm9696, Gm6525, Nup210l, Cryba4, Wipf3, Fancd2os, Hcst, Omp, Art5, Mylk3, Npsr1, Drd2, Popdc3, Vgll2,
Arhgef15, Cfap90, Fam169a, Synpo2l, Phf11a, T2, H2-T5, AA387883, Pnliprp2, Coxfa4l3, C1rb, Rps6ka6, Drc5, H2-Q8, Myh1, Hes7, Tnf, Lrrtm4, Khdrbs2, Smco3, Dlx4, Il1r2, Serpinb11, Vsig8, Pde11a,
Duoxa1, Kcng1, 5031434O11Rik, Snord73a, Sprr2k, Ccin, Zyg11a, Tex38, Clcnkb, Trp73, Tmem278, Afp, Oscar, Psg17, Mag, Mesp2, Chp2, Aadat, Tm6sf2, Nod2, Mmp8, Slc35f2, Sox3, Trhde, Fndc9,
Tmigd1, Amn, Colq, Dydc1, Kcnrg, Mpped1, Cpt1b, Gm8801, Treml4, Acsbg2, Pcdhb10, Fbxo15, Ms4a4c, Hmgcs2, Trim36, Kcnb2, Gpat2, Rhd, Evpl, Thpo, 1500015A07Rik, Kcng2, Cd207, S100a3, Gm14137,
Slc12a1, Grm3, Sez6l, Prmt8, Tnni3, Tmc3, Calcb, Rbp2, Gm5124, Klhl4, Dcx, Trim17, Fam246a, Kcne2, Nphs2, 4930579K19Rik, Cimip6, Slc44a4, Stap2, Kcnk12, Slc1a1, Espn, Mmp13, Nipal2, Mx1,
Tex9, Ccdc158, Neu2, Dpp10, B3galt2, Atp1a4, Cd46, Lypd6b, Scn3a, Chrna1, Gm826, Slpi, Bglap, Oaz3, Rims3, Snora44, Gckr, Corin, Srrm3, Upk3b, Spmip4, Lbx2, Dppa3, Mansc4, Cblc,
Tdrd12, Aspdh, Hrc, Trpm1, Otoa, Dmbt1, D7Ertd443e, Sprn, Kcnq1, Pou2f3, 1700065D16Rik, Foxl2os, A4gnt, Gipc3, Rdh1, Snora5c, Tm4sf5, Smtnl2, Gjd3, Syt16, Pom121l2, Scgn, Pitx1, Acot12, Crhbp,
Mmrn2, Otx2os1, Wnt10b, Vwa5b2, Myh15, Cyyr1, H2-K2, Egfl8, Ly6g6e, Crisp2, Crip3, Haao, Onecut2, Ms4a10, Cyp26a1, Elovl3, Esam, Baiap2l2, Prkcg, Lrrc4, Gabra5, Lca5l, Pkp1, Meox1, Zfp114,
Gsg1l, Cdk15, C1ql2, Oprl1, Sprr1a, Adora3, I830077J02Rik, Pou3f1, Vwa5b1, Gm13238, Nkg7, Syt3, Kcnj14, Prss46, Eppk1, Bik, Tmem26, Zfp784, Npas1, Slc24a5, Ostn, Sema7a, Atp8b5, Ifitm6, Oas2,
Cldn4, B3gat2, Lad1, Rxrg, Ubl4b, Henmt1, Tmem125, Kcnk3, Sv2b, Slc18a1, Il1rapl2, Ppef1, Slc35g3, Ttll6, Grin2c, F2rl2, Sv2c, Mcidas, Hcn1, Lrrc18, Cacna1i, Drd3, Zpld1, Pcp4, Fpr1,
Epcam, Vwce, Efcc1, Rwdd2a, Edar, 9430083A17Rik, Sema3g, Snord52, Rgs18, Nat8, Slc6a12, Upk1a, Vmn2r57, Lrrc36, Ascl1, Gabra1, Six6, Itgb7, Spdya, Cnnm1, Ptgds, Mapk8ip2, Slc45a1, Diras1, Gjd4,
Eci3, Htr7, Akr1c13, St6galnac3, Jakmip3, Gm15772, Doc2g, Rem1, Gimap9, Kctd14, Gdf6, Apoa2, Sytl5, Coxfa4l2, Dnajc12, Rxfp3, Slc25a34, Il12rb2, Ypel1, Snord89, Pth2r, Prkag3, Kcnj13, Lax1, Fmo4,
Fmo3, Gm3230, Clic3, Fam163b, Neb, Accsl, A930018P22Rik, Ankrd63, Il1a, 5330413P13Rik, Shox2, Hcn3, Cgn, Spag17, Ovgp1, Tlr12, Angptl7, Slc2a5, Asb10, Tcf23, Kctd8, Gabra2, Cxcl1, A930011G23Rik, Upk3bl,
Cldn15, Tmem130, Ssmem1, Cpa2, Tmem178b, Mgam, Hoxa3, Asprv1, Klrb1c, Clec12b, Pde6h, Vmn1r90, Foxa3, Kcnj11, Gm15645, Gpr26, Tsnaxip1, BC048644, Mc1r, Kcnj5, Nxpe2, Ankk1, Gsta2, Acp3, Tmem89,
Xirp1, Vipr1, Rab9b, Frmpd3, Gm15104, Gpr143, Arg1, 2610028H24Rik, Tektl1, Nmrk2, Ccdc38, D630029K05Rik, Pla2g3, Clhc1, C1qtnf2, Itk, Clec10a, Gltpd2, Aipl1, Unc45b, Plekhd1, Adam21, Acot4, Pnma1, Rtl1,
Gpr150, Ankrd34b, Cartpt, Dusp13, Blk, Tnfrsf13c, Upk3a, Smc1b, Tmt1a2, Gp5, Prss27, Gm17801, 2300002M23Rik, Gnmt, Crb3, Ttc39d, Dsc3, Snora74a, Slit1, Tectb, Krt75, H2-Q7, Tnfsf18, Enpp2, Cela1,
Ereg, Rnaset2b, Fibcd1, Chgb, Scml2, Gbp10, Brsk2, Tnfsf13, Tgm5, Cldn3, Sgcg, H2-Q10, Gpr45, Sct, As3mt, Itpka, Shc4, Pla2g5, Lrriq1, Akr1c18, Prl2a1, H2-Aa, Ppm1j, Phf11d, Rd3,
Rmrp, Gm10825, Tcerg1l, R3hdml, Pax6os1, Selenbp1, Rab39a, P2rx1, Panx2, Ermardl1, Msmp, Pgcka1, Hmg20a, Opcml, Defb1, Sim1, Grap, Syt4, Serpind1, Cerkl, Prdm11, Cd1d1, Grm7, Ttc9b, Otud7a
